Set: CPC012 HT29 6H-ossk 645668-10.0
Species: Homo sapiens
Database: Enrichr library LINCS L1000 Chem Pert
Set type: genes differentially expressed after treatment with a drug or compound
Resource: https://clue.io/

Up-regulated or higher (7):
- APAF1 (apoptotic peptidase activating factor 1)
- ARID4B (AT-rich interaction domain 4B)
- DDX31 (DEAD-box helicase 31)
- MYO1F (myosin IF)
- NPM1 (nucleophosmin 1)
- PTK2B (protein tyrosine kinase 2 beta)
- SYNGR3 (synaptogyrin 3)

Down-regulated or lower (5):
AURKA, CCDC40, FAT1, ID2, LSM14A
